# CPC013 PC3 6H-1391-0741-10.0

Organism: Homo sapiens
Source: Enrichr library LINCS L1000 Chem Pert
Set type: genes differentially expressed after treatment with a drug or compound
Resource: https://clue.io/

Up-regulated or higher (11):
ALDH3A2 AMDHD2 APOE CRY2 FAM120A GJB3 IGHM KBTBD11 NOS3 PPP1R14B TANC2

Down-regulated or lower (9):
- ACSBG1 (acyl-CoA synthetase bubblegum family member 1)
- APEH (acylaminoacyl-peptide hydrolase)
- C1QL1 (complement C1q like 1)
- CD4 (CD4 molecule)
- COL10A1 (collagen type X alpha 1 chain)
- CTRB2 (chymotrypsinogen B2)
- DIMT1 (DIM1 rRNA methyltransferase and ribosome maturation factor)
- FAM234B (family with sequence similarity 234 member B)
- HNRNPH2 (heterogeneous nuclear ribonucleoprotein H2)
